CPC014 A375 6H-isotretinoin-10.0
Homo sapiens, Enrichr library LINCS L1000 Chem Pert

Set type: genes differentially expressed after treatment with a drug or compound
Resource: https://clue.io/

Up-regulated or higher (37):
AAK1, ADGRE5, ALPG, BATF, BLNK, BMAL1, BMP3, CACNA1I, CDC14B, CNOT6, CRIPT, DICER1, DNTTIP2, EAF2, EIF4B, EPS15, EPS8, GNG5, IL16, KAT8, KCND3, KRT4, LILRB3, NPBWR2, NPEPL1,
NR0B1, NR0B2, PLEKHH3, PMAIP1, PMP22, PTK2B, RBFOX1, REEP4, RNF34, SOX11, ST8SIA3, SYNGR3

Down-regulated or lower (36):
- AAGAB (alpha and gamma adaptin binding protein)
- ALDH18A1 (aldehyde dehydrogenase 18 family member A1)
- ANK2 (ankyrin 2)
- ARHGAP33 (Rho GTPase activating protein 33)
- ARHGAP35 (Rho GTPase activating protein 35)
- ARID3B (AT-rich interaction domain 3B)
- BCS1L (BCS1 ubiquinol-cytochrome c reductase complex chaperone)
- BTF3P11 (basic transcription factor 3 pseudogene 11)
- C5 (complement C5)
- CDC27 (cell division cycle 27)
- DBNDD1 (dysbindin domain containing 1)
- DCAF11 (DDB1 and CUL4 associated factor 11)
- DR1 (down-regulator of transcription 1)
- DUSP26 (dual specificity phosphatase 26)
- DYNC1LI2 (dynein cytoplasmic 1 light intermediate chain 2)
- EHD1 (EH domain containing 1)
- EMC7 (ER membrane protein complex subunit 7)
- EN1 (engrailed homeobox 1)
- ERN1 (endoplasmic reticulum to nucleus signaling 1)
- FPGS (folylpolyglutamate synthase)
- ISYNA1 (inositol-3-phosphate synthase 1)
- KLRC3 (killer cell lectin like receptor C3)
- MAPKAPK2 (MAPK activated protein kinase 2)
- NOS3 (nitric oxide synthase 3)
- NRP1 (neuropilin 1)
- PPP1R12B (protein phosphatase 1 regulatory subunit 12B)
- PSMA2 (proteasome 20S subunit alpha 2)
- RELB (RELB proto-oncogene, NF-kB subunit)
- SNHG20 (small nucleolar RNA host gene 20)
- TCP10L3 (t-complex 10 like 3 (pseudogene))
- TNFRSF11B (TNF receptor superfamily member 11b)
- UBE3C (ubiquitin protein ligase E3C)
- UBR5 (ubiquitin protein ligase E3 component n-recognin 5)
- ZNF195 (zinc finger protein 195)
- ZNF83 (zinc finger protein 83)
- ZWILCH (zwilch kinetochore protein)
